BRD-A47832959_-666_A375_6.0_h_10.0_um
Homo sapiens, Harmonizome dataset LINCS L1000 CMAP Signatures of Differentially Expressed Genes for Small Molecules

Set type: small molecule perturbation
Association: gene-small molecule associations by differential expression of gene following small molecule perturbation
Measurement: gene expression by L1000 assay

Increased expression (29):
1060P11.3, CA2, CHI3L1, CLC, CTSK, CYP3A5, DRAM1, EEF1A2, FCN1, FTH1, IFI30, LDOC1, MAP7, MEST, MMP12, NCF2, NEB, PDLIM3, QPCT, RTN2, SCGB1D2, SCGB2A1, SCGB2A2, SCN3A, SERPINA1,
STC2, TFAP2A, TNNT1, VNN1

Decreased expression (26):
RCN1, SERPINA3, CTSC, SCYL3, INTS3, NRIP1, WFDC2, PLS3, SRPX, TMT1A, TGFBR2, KIF14, MECOM, PKN2, EHBP1, CCND1, C3, MACF1, PIK3R1, EGFR, SFRP1, SORL1, IGFBP3, MKI67, HUWE1,
IGF1R
